Organism: Homo sapiens
Source: Harmonizome dataset CM4AI KOLF21J CRISPRi Gene Perturbation Atlas
Set type: gene perturbation
Association: gene-gene perturbation associations by differential expression of gene A following perturbation of gene B
Measurement: gene expression by RNA-seq

Increased expression (189):
IRGM, GNA15, SLC26A4, IGSF22, TMEM88, XKRX, ENTHD1, PRSS55, EHF, SLC15A5, LMO1, ACSM1, F2RL2, LVRN, TMEM217, CHRFAM7A, DNAI7, GADL1, LAPTM5, TXNDC8, MAGEA3, CD5, MYO7A, GNLY, SCN2B,
CLEC12A, OR2AT4, GPR55, CHRNG, FOXA2, OR2AG1, LRRIQ4, DRGX, CCDC38, SLC28A2, PARP12, RGPD3, CRH, FYB1, TRPV3, POSTN, CXCL1, CXCL2, ARSF, GYPB, RSPO3, OLIG3, PTGS2, HLF, PCDHGC5,
LTB, GPR37L1, SPATA25, SLC25A2, ADRB3, TMPRSS4, FMO2, VN1R2, USP1, CCDC198, CBLIF, CCDC197, CPHXL, CLEC20A, CTXND1, LOC122526780, ABCB11, GDF6, GDF7, XPNPEP2, COL19A1, SLC22A16, ARHGDIB, RAET1E, PTTG2,
IFIT2, CHRD, DSG1, C3orf80, FCER2, TMEM235, IL5, TLR6, SH3TC1, C1QTNF9, MYOC, SPMIP9, RNF39, F2RL3, APOD, ALAS2, ERMN, PAG1, OR3A3, DMRT3, ZNF474, OR13A1, MAPK11, NT5C1B, VAX2,
POU3F2, DCN, PPEF2, PRR35, PTPN20, GABRR2, LCN1, CHST5, ADAMDEC1, MUCL1, CPA5, CLDN34, RGSL1, RBMXL2, GAGE10, ACOX2, A3GALT2, MDGA1, KRT3, PXT1, FAM9B, ITIH6, UAP1L1, GOLGA8S, ITIH2,
IFITM10, IL33, ABCA4, AMIGO3, ADAMTS18, NPR3, EBI3, RNASE6, GSDMA, ZPLD1, C1orf185, ZNF534, CALY, NYX, ICAM2, TRPM5, TRPM1, OR13G1, EFCC1, KCNA5, ARGFX, MRPS15, CLCNKB, ZFTA, CEP112,
CUL7, GALNTL6, NXT2, MFAP2, UBL4A, ZNF528, NRTN, LOC124906892, ARHGAP42, PARG, RAB17, CDC45, CSE1L, FOXN3, KCNJ2, DPY19L2, MRPL35, CFAP46, RAVER2, SCAPER, TEX10, LRRC8D, ZNF25, BTBD8, ACAD9,
TMCC1, GEM, IFITM2, EIF3L, TAF9, AUP1, TNK1, PEX16, JPH3, UBE4A, MRPL22, SART3, UGT3A1, PSMD3

Decreased expression (85):
- ESYT3 (extended synaptotagmin 3)
- GFRA3 (GDNF family receptor alpha 3)
- DND1 (DND microRNA-mediated repression inhibitor 1)
- STKLD1 (serine/threonine kinase like domain containing 1)
- PRDM1 (PR/SET domain 1)
- NGEF (neuronal guanine nucleotide exchange factor)
- KCNK10 (potassium two pore domain channel subfamily K member 10)
- SMTNL1 (smoothelin like 1)
- LRRC38 (leucine rich repeat containing 38)
- MYL10 (myosin light chain 10)
- EPN3 (epsin 3)
- MYL5 (myosin light chain 5)
- KLLN (killin, p53 regulated DNA replication inhibitor)
- REP15 (RAB15 effector protein)
- OVGP1 (oviductal glycoprotein 1)
- POMC (proopiomelanocortin)
- BAAT (bile acid-CoA:amino acid N-acyltransferase)
- SERGEF (secretion regulating guanine nucleotide exchange factor)
- CA14 (carbonic anhydrase 14)
- SCARA5 (scavenger receptor class A member 5)
- BBS5 (Bardet-Biedl syndrome 5)
- CLDN14 (claudin 14)
- POTEF (POTE ankyrin domain family member F)
- POTEI (POTE ankyrin domain family member I)
- SEC11A (SEC11 homolog A, signal peptidase complex subunit)
- ABCG4 (ATP binding cassette subfamily G member 4)
- GPRASP3 (G protein-coupled receptor associated sorting protein family member 3)
- CFAP157 (cilia and flagella associated protein 157)
- RELN (reelin)
- RIPPLY2 (ripply transcriptional repressor 2)
- INPP1 (inositol polyphosphate-1-phosphatase)
- GUCY1A1 (guanylate cyclase 1 soluble subunit alpha 1)
- MSMP (microseminoprotein, prostate associated)
- GARIN1A (golgi associated RAB2 interactor 1A)
- TENT5C (terminal nucleotidyltransferase 5C)
- OPRM1 (opioid receptor mu 1)
- HPD (4-hydroxyphenylpyruvate dioxygenase)
- OLFML1 (olfactomedin like 1)
- RHCE (Rh blood group CcEe antigens)
- FTH1 (ferritin heavy chain 1)
- LYG2 (lysozyme g2)
- ZNF525 (zinc finger protein 525)
- GRIN1 (glutamate ionotropic receptor NMDA type subunit 1)
- PKP2 (plakophilin 2)
- RSL24D1 (ribosomal L24 domain containing 1)
- CUL4B (cullin 4B)
- TRPC3 (transient receptor potential cation channel subfamily C member 3)
- LOXHD1 (lipoxygenase homology PLAT domains 1)
- NPIPA5 (nuclear pore complex interacting protein family member A5)
- GFER (growth factor, augmenter of liver regeneration)
- ZNF230 (zinc finger protein 230)
- UBE2W (ubiquitin conjugating enzyme E2 W)
- POLR2K (RNA polymerase II, I and III subunit K)
- U2AF2 (U2 small nuclear RNA auxiliary factor 2)
- FOXK1 (forkhead box K1)
- FBXO46 (F-box protein 46)
- TRIM54 (tripartite motif containing 54)
- SRF (serum response factor)
- POLR3K (RNA polymerase III subunit K)
- RABL6 (RAB, member RAS oncogene family like 6)
- ALKBH5 (alkB homolog 5, RNA demethylase)
- FST (follistatin)
- SMIM7 (small integral membrane protein 7)
- C5orf15 (chromosome 5 open reading frame 15)
- FES (FES proto-oncogene, tyrosine kinase)
- CDK10 (cyclin dependent kinase 10)
- FDXACB1 (ferredoxin-fold anticodon binding domain containing 1)
- C19orf12 (chromosome 19 open reading frame 12)
- TGFA (transforming growth factor alpha)
- MAFK (MAF bZIP transcription factor K)
- AGTPBP1 (ATP/GTP binding carboxypeptidase 1)
- CFAP73 (cilia and flagella associated protein 73)
- PROB1 (proline rich basic protein 1)
- MAGEA4 (MAGE family member A4)
- RNF128 (ring finger protein 128)
- SHISAL1 (shisa like 1)
- CATSPERD (catsper channel auxiliary subunit delta)
- APIP (APAF1 interacting protein)
- HRH3 (histamine receptor H3)
- UBR2 (ubiquitin protein ligase E3 component n-recognin 2)
- ZDHHC7 (zDHHC palmitoyltransferase 7)
- GLIPR1L1 (GLIPR1 like 1)
- KIAA2012 (KIAA2012)
- MYO1B (myosin IB)
- UPK1A (uroplakin 1A)

Set: ST18
suppression of tumorigenicity 18, zinc finger.  (NCBI Entrez Gene Database, 9705)
